Sonidegib_NCI-H2347
Homo sapiens, Harmonizome dataset Tahoe Therapeutics Tahoe 100M Perturbation Atlas

Sonidegib perturbation in NCI-H2347 cell line (Tahoe Therapeutics)

Set type: drug perturbation
Association: gene-drug perturbation associations by differential expression of gene following drug perturbation
Measurement: gene expression by RNA-seq

Increased expression (100):
- HSP90AA1 (heat shock protein 90 alpha family class A member 1)
- HSP90AB1 (heat shock protein 90 alpha family class B member 1)
- NDRG1 (N-myc downstream regulated 1)
- MYH9 (myosin heavy chain 9)
- FNDC3B (fibronectin type III domain containing 3B)
- LPP (LIM domain containing preferred translocation partner in lipoma)
- P4HA1 (prolyl 4-hydroxylase subunit alpha 1)
- FAM13A (family with sequence similarity 13 member A)
- TRIO (trio Rho guanine nucleotide exchange factor)
- ENO1 (enolase 1)
- ITGA2 (integrin subunit alpha 2)
- MSN (moesin)
- TSC22D2 (TSC22 domain family member 2)
- GRB10 (growth factor receptor bound protein 10)
- PLOD2 (procollagen-lysine,2-oxoglutarate 5-dioxygenase 2)
- GPRC5A (G protein-coupled receptor class C group 5 member A)
- APLP2 (amyloid beta precursor like protein 2)
- PLEC (plectin)
- NAV2 (neuron navigator 2)
- PTK2 (protein tyrosine kinase 2)
- LDHA (lactate dehydrogenase A)
- ARRDC3 (arrestin domain containing 3)
- PKM (pyruvate kinase M1/2)
- RCOR1 (REST corepressor 1)
- LIMCH1 (LIM and calponin homology domains 1)
- FLNB (filamin B)
- CALR (calreticulin)
- MX1 (MX dynamin like GTPase 1)
- TPM3 (tropomyosin 3)
- VEGFA (vascular endothelial growth factor A)
- FHIT (fragile histidine triad diadenosine triphosphatase)
- PARP14 (poly(ADP-ribose) polymerase family member 14)
- EIF2AK2 (eukaryotic translation initiation factor 2 alpha kinase 2)
- DSPP (dentin sialophosphoprotein)
- P4HB (prolyl 4-hydroxylase subunit beta)
- UBA6 (ubiquitin like modifier activating enzyme 6)
- DDX60 (DExD/H-box helicase 60)
- MYO6 (myosin VI)
- SAMD4A (sterile alpha motif domain containing 4A)
- HERC5 (HECT and RLD domain containing E3 ubiquitin protein ligase 5)
- PDLIM5 (PDZ and LIM domain 5)
- DDX60L (DExD/H-box 60 like)
- PABPC1 (poly(A) binding protein cytoplasmic 1)
- PPARD (peroxisome proliferator activated receptor delta)
- HDGF (heparin binding growth factor)
- FHIP1A (FHF complex subunit HOOK interacting protein 1A)
- G0S2 (G0/G1 switch 2)
- STAT1 (signal transducer and activator of transcription 1)
- PPP1R15A (protein phosphatase 1 regulatory subunit 15A)
- TMF1 (TATA element modulatory factor 1)
- ADAR (adenosine deaminase RNA specific)
- ADAM9 (ADAM metallopeptidase domain 9)
- SLC2A1 (solute carrier family 2 member 1)
- RPL3 (ribosomal protein L3)
- NPM1 (nucleophosmin 1)
- MBOAT2 (membrane bound glycerophospholipid O-acyltransferase 2)
- LAMB3 (laminin subunit beta 3)
- ZFP36L1 (ZFP36 like 1 zinc finger CCCH-type)
- POTEF (POTE ankyrin domain family member F)
- IFI27 (interferon alpha inducible protein 27)
- BBX (BBX high mobility group box domain containing)
- PCBP2 (poly(rC) binding protein 2)
- ATP2B4 (ATPase plasma membrane Ca2+ transporting 4)
- EXT1 (exostosin glycosyltransferase 1)
- LMNA (lamin A/C)
- MICAL3 (microtubule associated monooxygenase, calponin and LIM domain containing 3)
- ENO2 (enolase 2)
- FXR1 (FMR1 autosomal homolog 1)
- IFI16 (interferon gamma inducible protein 16)
- EEF2 (eukaryotic translation elongation factor 2)
- ABCA1 (ATP binding cassette subfamily A member 1)
- SEMA3B (semaphorin 3B)
- CCNY (cyclin Y)
- OAS3 (2'-5'-oligoadenylate synthetase 3)
- GNPDA1 (glucosamine-6-phosphate deaminase 1)
- DYRK1A (dual specificity tyrosine phosphorylation regulated kinase 1A)
- RAB11FIP1 (RAB11 family interacting protein 1)
- MCL1 (MCL1 apoptosis regulator, BCL2 family member)
- LNPEP (leucyl and cystinyl aminopeptidase)
- UBE2E1 (ubiquitin conjugating enzyme E2 E1)
- EZR (ezrin)
- MYL6 (myosin light chain 6)
- GBE1 (1,4-alpha-glucan branching enzyme 1)
- KTN1 (kinectin 1)
- EEF1A1 (eukaryotic translation elongation factor 1 alpha 1)
- RHOA (ras homolog family member A)
- RBPJ (recombination signal binding protein for immunoglobulin kappa J region)
- RAD51B (RAD51 paralog B)
- WASF2 (WASP family member 2)
- RAI14 (retinoic acid induced 14)
- AKAP13 (A-kinase anchoring protein 13)
- OAS2 (2'-5'-oligoadenylate synthetase 2)
- EGR1 (early growth response 1)
- HNRNPA2B1 (heterogeneous nuclear ribonucleoprotein A2/B1)
- PICALM (phosphatidylinositol binding clathrin assembly protein)
- SPATS2L (spermatogenesis associated serine rich 2 like)
- EIF4G2 (eukaryotic translation initiation factor 4 gamma 2)
- PFKFB4 (6-phosphofructo-2-kinase/fructose-2,6-biphosphatase 4)
- KRT18 (keratin 18)
- TOP2A (DNA topoisomerase II alpha)

Decreased expression (100):
- HSPA5 (heat shock protein family A (Hsp70) member 5)
- TPT1 (tumor protein, translationally-controlled 1)
- DCBLD2 (discoidin, CUB and LCCL domain containing 2)
- RPL35A (ribosomal protein L35a)
- LMO7 (LIM domain 7)
- ALCAM (activated leukocyte cell adhesion molecule)
- EIF1 (eukaryotic translation initiation factor 1)
- ACTG1 (actin gamma 1)
- CD55 (CD55 molecule (Cromer blood group))
- RPL34 (ribosomal protein L34)
- FTL (ferritin light chain)
- RPLP1 (ribosomal protein lateral stalk subunit P1)
- ARF1 (ARF GTPase 1)
- S100A6 (S100 calcium binding protein A6)
- ARHGAP5 (Rho GTPase activating protein 5)
- TMSB10 (thymosin beta 10)
- RPL23 (ribosomal protein L23)
- RAD21 (RAD21 cohesin complex component)
- SLC38A1 (solute carrier family 38 member 1)
- TM4SF1 (transmembrane 4 L six family member 1)
- FTH1 (ferritin heavy chain 1)
- HIF1A (hypoxia inducible factor 1 subunit alpha)
- MARCHF6 (membrane associated ring-CH-type finger 6)
- EPS8 (EGFR pathway substrate 8, signaling adaptor)
- RPS27A (ribosomal protein S27a)
- CRABP2 (cellular retinoic acid binding protein 2)
- RPS6 (ribosomal protein S6)
- ARL6IP1 (ARL6 interacting reticulophagy regulator 1)
- RPS24 (ribosomal protein S24)
- RRAS2 (RAS related 2)
- HMGA1 (high mobility group AT-hook 1)
- YWHAZ (tyrosine 3-monooxygenase/tryptophan 5-monooxygenase activation protein zeta)
- NAMPT (nicotinamide phosphoribosyltransferase)
- CANX (calnexin)
- RPL30 (ribosomal protein L30)
- MAL2 (mal, T cell differentiation protein 2)
- BHLHE40 (basic helix-loop-helix family member e40)
- HMGB2 (high mobility group box 2)
- FN1 (fibronectin 1)
- SH3RF1 (SH3 domain containing ring finger 1)
- RPS8 (ribosomal protein S8)
- RPS16 (ribosomal protein S16)
- KPNB1 (karyopherin subunit beta 1)
- RPS23 (ribosomal protein S23)
- EGFR (epidermal growth factor receptor)
- VIM (vimentin)
- RPL27A (ribosomal protein L27a)
- SVIL (supervillin)
- RPLP2 (ribosomal protein lateral stalk subunit P2)
- RPL11 (ribosomal protein L11)
- RBM27 (RNA binding motif protein 27)
- RPS13 (ribosomal protein S13)
- TMEM263 (transmembrane protein 263)
- RASA2 (RAS p21 protein activator 2)
- NEMF (nuclear export mediator factor)
- RBM39 (RNA binding motif protein 39)
- RPL17-C18orf32 (RPL17-C18orf32 readthrough)
- NCOA7 (nuclear receptor coactivator 7)
- USP15 (ubiquitin specific peptidase 15)
- H3-3B (H3.3 histone B)
- RPLP0 (ribosomal protein lateral stalk subunit P0)
- SMURF1 (SMAD specific E3 ubiquitin protein ligase 1)
- RPL31 (ribosomal protein L31)
- ZFAND3 (zinc finger AN1-type containing 3)
- RPS20 (ribosomal protein S20)
- RPL26 (ribosomal protein L26)
- GNAS (GNAS complex locus)
- TAF1D (TATA-box binding protein associated factor, RNA polymerase I subunit D)
- RPL37A (ribosomal protein L37a)
- RPL9 (ribosomal protein L9)
- NFKBIZ (NFKB inhibitor zeta)
- SEMA3A (semaphorin 3A)
- RACK1 (receptor for activated C kinase 1)
- SLC25A36 (solute carrier family 25 member 36)
- TCEA1 (transcription elongation factor A1)
- DDX5 (DEAD-box helicase 5)
- CALM2 (calmodulin 2)
- PNISR (PNN interacting serine and arginine rich protein)
- DSCAM (DS cell adhesion molecule)
- KPNA1 (karyopherin subunit alpha 1)
- DHX36 (DEAH-box helicase 36)
- MORF4L1 (mortality factor 4 like 1)
- HMBOX1 (homeobox containing 1)
- RHEB (Ras homolog, mTORC1 binding)
- NRP1 (neuropilin 1)
- TARS1 (threonyl-tRNA synthetase 1)
- NAP1L1 (nucleosome assembly protein 1 like 1)
- IFRD1 (interferon related developmental regulator 1)
- FCHO2 (FCH and mu domain containing endocytic adaptor 2)
- PPP2CA (protein phosphatase 2 catalytic subunit alpha)
- MAPK8 (mitogen-activated protein kinase 8)
- MAP4 (microtubule associated protein 4)
- ATP1B1 (ATPase Na+/K+ transporting subunit beta 1)
- RAB1B (RAB1B, member RAS oncogene family)
- UBE2B (ubiquitin conjugating enzyme E2 B)
- RPS21 (ribosomal protein S21)
- GNB1 (G protein subunit beta 1)
- MT2A (metallothionein 2A)
- RNF19A (ring finger protein 19A, RBR E3 ubiquitin protein ligase)
- F2RL1 (F2R like trypsin receptor 1)
